CPC012 NEU 24H-BRD-K08307026-10.0
Homo sapiens, Enrichr library LINCS L1000 Chem Pert

Set type: genes differentially expressed after treatment with a drug or compound
Resource: https://clue.io/

Up-regulated or higher (68):
- ABCA4 (ATP binding cassette subfamily A member 4)
- ACVR1 (activin A receptor type 1)
- ADCY2 (adenylate cyclase 2)
- AHCYL2 (adenosylhomocysteinase like 2)
- AKAP13 (A-kinase anchoring protein 13)
- AKT1 (AKT serine/threonine kinase 1)
- ANKRD12 (ankyrin repeat domain 12)
- APC2 (APC regulator of Wnt signaling pathway 2)
- ARHGAP22 (Rho GTPase activating protein 22)
- ARSD (arylsulfatase D)
- ATXN10 (ataxin 10)
- BACE1 (beta-secretase 1)
- BAZ2A (bromodomain adjacent to zinc finger domain 2A)
- BCKDK (branched chain keto acid dehydrogenase kinase)
- BCL10 (BCL10 immune signaling adaptor)
- BIRC2 (baculoviral IAP repeat containing 2)
- C19orf53 (chromosome 19 open reading frame 53)
- CCDC15 (coiled-coil domain containing 15)
- CCKAR (cholecystokinin A receptor)
- CD81 (CD81 molecule)
- CDC42EP1 (CDC42 effector protein 1)
- CDKN2D (cyclin dependent kinase inhibitor 2D)
- CGGBP1 (CGG triplet repeat binding protein 1)
- CLDN7 (claudin 7)
- CLN3 (CLN3 lysosomal/endosomal transmembrane protein, battenin)
- COCH (cochlin)
- CRY2 (cryptochrome circadian regulator 2)
- CTRB2 (chymotrypsinogen B2)
- DCK (deoxycytidine kinase)
- DFFB (DNA fragmentation factor subunit beta)
- DICER1 (dicer 1, ribonuclease III)
- DYNC2LI1 (dynein cytoplasmic 2 light intermediate chain 1)
- EDDM3B (epididymal protein 3B)
- EP300 (EP300 lysine acetyltransferase)
- EPRS1 (glutamyl-prolyl-tRNA synthetase 1)
- EPS8L2 (EPS8 signaling adaptor L2)
- ERAP1 (endoplasmic reticulum aminopeptidase 1)
- FLJ42627 (uncharacterized LOC645644)
- GABBR2 (gamma-aminobutyric acid type B receptor subunit 2)
- GOLPH3 (golgi phosphoprotein 3)
- GRN (granulin precursor)
- HEMK1 (HemK methyltransferase 1, mitochondrial release factors N(5)-glutamine)
- IL6ST (interleukin 6 cytokine family signal transducer)
- JPT2 (Jupiter microtubule associated homolog 2)
- KCNJ12 (potassium inwardly rectifying channel subfamily J member 12)
- LDB3 (LIM domain binding 3)
- LOX (lysyl oxidase)
- MVB12B (multivesicular body subunit 12B)
- MYLK (myosin light chain kinase)
- NKAPD1 (NKAP domain containing 1)
- NR0B2 (nuclear receptor subfamily 0 group B member 2)
- PDK3 (pyruvate dehydrogenase kinase 3)
- PMS2P5 (PMS1 homolog 2, mismatch repair system component pseudogene 5)
- PNLIPRP2 (pancreatic lipase related protein 2 (gene/pseudogene))
- PRKCH (protein kinase C eta)
- RB1 (RB transcriptional corepressor 1)
- RBM15B (RNA binding motif protein 15B)
- RFX1 (regulatory factor X1)
- RNF167 (ring finger protein 167)
- SDHB (succinate dehydrogenase complex iron sulfur subunit B)
- SLC2A6 (solute carrier family 2 member 6)
- SLC30A10 (solute carrier family 30 member 10)
- SRGN (serglycin)
- TAFAZZIN (tafazzin, phospholipid-lysophospholipid transacylase)
- ZNF589 (zinc finger protein 589)
- ZNF821 (zinc finger protein 821)
- ZNF83 (zinc finger protein 83)
- ZWILCH (zwilch kinetochore protein)

Down-regulated or lower (30):
STAT5B, MYL9, ZCCHC24, EVA1B, RASGRP2, AGXT, CRB1, OGFOD2, CANX, NALF2, CYP2A7, TJP1, CAPG, CCDC86, CCL17, CALCRL, GYG2, BAD, ETV1, GABBR2, NEK3, ACTB, PLS1, CAPN10, LSR,
NET1, ADARB1, ENDOU, CLEC16A, CHRNA5
